# lomefloxacin-3723

Organism: Homo sapiens
Source: Harmonizome dataset CMAP Signatures of Differentially Expressed Genes for Small Molecules
Set type: small molecule perturbation
Association: gene-small molecule associations by differential expression of gene following small molecule perturbation
Measurement: gene expression by microarray

Increased expression (97):
- PRB1 (proline rich protein BstNI subfamily 1)
- HDAC6 (histone deacetylase 6)
- NRP2 (neuropilin 2)
- GZMK (granzyme K)
- CD1A (CD1a molecule)
- HTR2A (5-hydroxytryptamine receptor 2A)
- SCGB1D1 (secretoglobin family 1D member 1)
- FGFR2 (fibroblast growth factor receptor 2)
- DTNA (dystrobrevin alpha)
- RBFOX1 (RNA binding fox-1 homolog 1)
- OR2B6 (olfactory receptor family 2 subfamily B member 6)
- CSPG4 (chondroitin sulfate proteoglycan 4)
- OR10H1 (olfactory receptor family 10 subfamily H member 1)
- TAF6L (TATA-box binding protein associated factor 6 like)
- HRG (histidine rich glycoprotein)
- RASA3 (RAS p21 protein activator 3)
- BCL6 (BCL6 transcription repressor)
- NNAT (neuronatin)
- RFPL3S (RFPL3 antisense)
- ESR1 (estrogen receptor 1)
- FLJ22184
- RUNX1 (RUNX family transcription factor 1)
- WIZ (WIZ zinc finger)
- JAK3 (Janus kinase 3)
- ABCC3 (ATP binding cassette subfamily C member 3)
- CSF2RA (colony stimulating factor 2 receptor subunit alpha)
- RGS3 (regulator of G protein signaling 3)
- ITPR3 (inositol 1,4,5-trisphosphate receptor type 3)
- STAB2 (stabilin 2)
- CELSR3 (cadherin EGF LAG seven-pass G-type receptor 3)
- CAMK2B (calcium/calmodulin dependent protein kinase II beta)
- KCNH2 (potassium voltage-gated channel subfamily H member 2)
- SERPINA10 (serpin family A member 10)
- GPC3 (glypican 3)
- CEACAM3 (CEA cell adhesion molecule 3)
- MSC (musculin)
- TENT5C (terminal nucleotidyltransferase 5C)
- GLP1R (glucagon like peptide 1 receptor)
- PALM (paralemmin)
- DPF1 (double PHD fingers 1)
- IGLJ3 (immunoglobulin lambda joining 3)
- CREBBP (CREB binding lysine acetyltransferase)
- CYP4A22 (cytochrome P450 family 4 subfamily A member 22)
- VPS50 (VPS50 subunit of EARP/GARPII complex)
- GAS7 (growth arrest specific 7)
- DUSP13B (dual specificity phosphatase 13B)
- CTNNA2 (catenin alpha 2)
- SLC39A9 (solute carrier family 39 member 9)
- KCNMB1 (potassium calcium-activated channel subfamily M regulatory beta subunit 1)
- ARL2BP (ARF like GTPase 2 binding protein)
- PLXND1 (plexin D1)
- PLK3 (polo like kinase 3)
- PTGDS (prostaglandin D2 synthase)
- RGS4 (regulator of G protein signaling 4)
- SIRPA (signal regulatory protein alpha)
- DNAJB12 (DnaJ heat shock protein family (Hsp40) member B12)
- ST7L (suppression of tumorigenicity 7 like)
- DKFZP434C153
- ARNT (aryl hydrocarbon receptor nuclear translocator)
- CCDC121 (coiled-coil domain containing 121)
- CYP21A2 (cytochrome P450 family 21 subfamily A member 2)
- CSNK1G1 (casein kinase 1 gamma 1)
- SLC49A3 (solute carrier family 49 member 3)
- MST1 (macrophage stimulating 1)
- CEACAM1 (CEA cell adhesion molecule 1)
- PTPRJ (protein tyrosine phosphatase receptor type J)
- R3HCC1L (R3H domain and coiled-coil containing 1 like)
- RPRM (reprimo, TP53 dependent G2 arrest mediator homolog)
- ZNF536 (zinc finger protein 536)
- MTRF1L (mitochondrial translation release factor 1 like)
- MUC8 (mucin 8)
- XYLB (xylulokinase)
- NUP214 (nucleoporin 214)
- LRRK1 (leucine rich repeat kinase 1)
- TTC38 (tetratricopeptide repeat domain 38)
- EMID1 (EMI domain containing 1)
- DGCR2 (DiGeorge syndrome critical region gene 2)
- CCL18 (C-C motif chemokine ligand 18)
- CPZ (carboxypeptidase Z)
- IRAG2 (inositol 1,4,5-triphosphate receptor associated 2)
- TUBA3C (tubulin alpha 3c)
- TPP1 (tripeptidyl peptidase 1)
- P2RY6 (pyrimidinergic receptor P2Y6)
- PDE2A (phosphodiesterase 2A)
- RGS10 (regulator of G protein signaling 10)
- KANK1 (KN motif and ankyrin repeat domains 1)
- GRIK1 (glutamate ionotropic receptor kainate type subunit 1)
- BMP5 (bone morphogenetic protein 5)
- CD82 (CD82 molecule)
- XRCC4 (X-ray repair cross complementing 4)
- BMP1 (bone morphogenetic protein 1)
- DCHS1 (dachsous cadherin-related 1)
- CHAT (choline O-acetyltransferase)
- OCLM
- ZNF580 (zinc finger protein 580)
- SIRT4 (sirtuin 4)
- EYA3 (EYA transcriptional coactivator and phosphatase 3)

Decreased expression (98):
CSRNP3 HOOK1 FBXO2 SDC3 CTDP1 RHPN1-AS1 HELZ ZNF205 TM7SF2 DYNC2H1 PRF1 SULT1B1 AIPL1 B3GNT2 LRRC49 RNF39 ZNF702P THRB MFHAS1 DGKE IL22 SCRN3 SLC3A1 RAB5B SCGB2A2
DBNDD1 FBXL7 ST6GALNAC5 TOP6BL GRAMD4 DNAJC7 INE1 H2AC13 SGPP1 ADGRE2 BIRC7 TSNAXIP1 MLYCD TBKBP1 SGK2 CDK6 OSMR LMAN1 PODXL2 KMT5A ZNF286A NPFFR1 ELOVL4 MLC1 FAM120C
RPS14P3 STK16 RCBTB2 NOL10 MANBA ANP32A-IT1 TINAGL1 ADAMTS5 BRIP1 CBL SARS2 KCTD15 CD79B ZW10 SPTBN2 DBR1 DAGLA MC1R HOXC11 ZNF667 PGGT1B ASH1L CTSF CLSTN3 HIVEP3
CEP41 IFIT3 ZNF492 MAP3K2 WDR25 MDFI S100A3 OR12D2 THNSL1 SETD1A KCNS1 IFIT2 TXK TNFSF9 RAB3IL1 EIF5A2 CISH ALPP SCYL2 ZNF280D PER3 SENP7 MTNAP1
